Organism: Homo sapiens
Source: CM4AI KOLF21J CRISPRi Gene Perturbation Atlas, Harmonizome

Up-regulated genes (235):
A1CF, ABCD2, ADA2, ADAD2, ADCY4, ADK, ADPRM, ADPRS, AJM1, ALDOB, ALG14, ANGPTL8, APOC2, AQP1, ASB9, ASTL, ATP13A4, ATP6V1B1, B3GNT6, BDNF, BHLHA9, BHLHE40, BRAP, BTNL9, C10orf90,
C19orf67, C1orf53, C1QL2, C20orf204, CAMK2B, CBLN3, CCDC9B, CD8A, CD8B2, CDKN2B, CFAP119, CFAP47, CHCT1, CHRNB3, CIB3, CIMIP2C, CLDN14, CLEC14A, CLEC20A, CNTNAP4, COTL1, CPLANE2, CTSS, CTXN2, CXCR4,
CYB5R3, CYP3A4, DCAF4L1, DECR1, DEFB131B, DENND2D, DENND5B, DEPDC4, DGCR6, DHX30, DMRT2, DMRTB1, DNAJB13, DNTT, EHMT2, ELF2, ENPP5, ENTPD3, ERAP2, ERVV-2, EYA4, F11R, FAM163A, FKBP1C, FOXC2,
GABRD, GATA1, GCM1, GDAP1, GDF10, GDI2, GH1, GJA4, GK3, GMFG, GNG8, GOLGA8J, GPR22, H2AC1, HAL, HDC, HES7, HHEX, HIC1, HIRA, HK3, HLA-DPA1, HLA-E, HNRNPD, HS3ST6,
IFI16, IFI6, IFITM10, IKZF5, IRAG2, ISL2, ITGAM, ITK, IZUMO1, KCNA7, KCNJ15, KIAA1755, KLK3, KLK7, LCN1, LDHC, LILRA2, LRRC72, LRRC73, LRTM3, LYZL2, MAB21L1, MIX23, MPZL2, MS4A4A,
MT1A, MTTP, MYL4, MYO1A, MYOC, NGB, NOL8, NOTUM, NOX1, NPBWR1, NPIPB9, NPR3, NQO1, NTRK1, NUTM2D, NUTM2G, NWD2, NXPE4, OOSP1, OR11G2, OR2D3, OR51M1, OR52E8, OR56A3, OR5H6,
OSGIN1, PAGE4, PCDHB13, PCDHGB2, PCP2, PDILT, PEX10, PHF21B, PLGLB2, PPP1R14C, PPP1R27, PRKD2, PRMT2IP, PRXL2B, PSG9, PSMB10, PSORS1C1, PTH2, RAB44, RAG2, RDH8, RENBP, RIBC1, RPL41, RRAGA,
RSL1D1, SAG, SDR39U1, SFTPB, SHE, SIGLECL1, SIRPG, SLC17A8, SLC28A2, SLC30A7, SLC61A1, SLC75A1, SNRPD3, SOCS2, SPIN2B, SPRR2F, STAB1, SUN3, TACSTD2, TAFA5, TAL2, TAS2R50, TCAF2, TCEAL3, TCF20,
TCP11L2, TECRL, TEX35, THBD, TIMCC, TMEM259, TMEM273, TMEM31, TMEM33, TMEM72, TNFSF4, TNS4, TOP6BL, TREX2, TRIM15, TRIM77, TRPM8, TSPO2, TYRP1, UCP1, UXT, VCX, WBP2NL, WDFY4, WFDC6,
WNT2, ZC3H11B, ZNF134, ZNF436, ZNF461, ZNF524, ZNF557, ZNHIT1, ZRSR2, ZSCAN5B

Silenced gene: KCNC4
